Set: Prothionamide
Species: Homo sapiens
Database: Enrichr library LINCS L1000 Chem Pert Consensus Sigs
Set type: genes differentially expressed after treatment with a drug or compound
Resource: https://maayanlab.cloud/sigcom-lincs/#/Download

Up-regulated or higher (247):
ABCA8 ABHD2 ADAMDEC1 ADGRG6 ADH5 AGA AHR AK5 ALDH1A3 AMIGO2 ANXA1 ANXA10 APMAP APOBEC3G AQP3 ARAP2 ARFGEF2 ARHGAP15 ARHGAP6 ARHGEF3 ATIC ATP5F1E ATP5PD ATP8A1 ATP9A
B4GALT5 BASP1 BCAS1 BCHE BZW2 C2CD5 CALML5 CAMK2N1 CAPN2 CAPZA2 CD52 CD53 CD58 CD63 CDH6 CDK19 CDS1 CENPU CHL1 CHN2 CKS2 CLDN3 CLEC2B COMT COX5B
COX7A2 COX7B CPQ CRAT CSE1L CSRP1 CST7 CTSC CXCL12 CXCL14 CYBA CYTL1 DEPTOR DKK4 DNAJB14 DNAJB6 DNM1L DOCK10 DPM1 DPP4 DPYD DUT EIF2D ENC1 EPHA4
ERGIC3 FAM162A FEZ1 FGF13 FILIP1L FKBP11 FOXD1 FOXF1 FOXG1 FSD1 FXYD3 G3BP1 GABRA2 GALNT3 GALNT7 GATM GHR GMFG GNAS GNG11 GNLY GOLGA8A GPM6B GPR171 GPR37
GREM1 GTF2H5 GZMA HAT1 HBD HEXB HINT1 HLA-A HLA-DMB HOMER1 HOPX HSPA8 IARS2 ID4 IER5 IFT25 IKZF1 ING3 ITGA4 ITGAE ITGB1BP1 ITK ITPRID2 KBTBD11 KIF5C
KLRB1 KLRD1 KLRK1 KRAS KRT20 LAMP5 LAT2 LDB2 LDHA LPAR1 LRIG1 LSM5 LY75 LY96 LYZ MANSC1 MCUB MFAP3L MMADHC MMD MOXD1 MPPED2 MRPS2 MSANTD2 MXRA7
NEK7 NIT2 NKG7 NNMT NPAS2 NPY NSG1 NT5E NUDT11 OGFOD3 PBX3 PCLAF PCNA PDGFC PDGFRA PERP PFDN4 PLCB1 PLEK PLK2 PLXNC1 PPP2R2B PPP2R5E PPP3CA PRKCA
PRKCB PRKCQ PRUNE2 PSMB10 PTCH1 PTPRN2 PTS PXMP2 RAB33A RAB3B RGS1 RGS4 RPS27L RTN1 S100P SAMSN1 SATB2 SCG2 SCRG1 SEL1L3 SELENOT SERPINE2 SFRP1 SGK1 SIGLEC15
SLC16A4 SLC44A4 SLC4A4 SMC1A SMC2 SMURF2 SNAI2 SNRPG SOCS2 SST ST6GALNAC5 STAT4 SUCLG2 SURF1 TAC1 TARP TCF21 TDO2 TFEC TFPI2 TGFA TGFBI TIMM8B TLE4 TMEM100
TMEM14B TMX4 TNC TNFRSF11B TOB1 TOR1A TOR1B TSPAN5 TSPAN8 TXN TXNDC9 TYMS UBQLN2 UQCR11 UQCRQ UXS1 UXT VLDLR ZNF12 ZNF318 ZNF586 ZWINT

Down-regulated or lower (244):
CDKN1B, CRABP2, CXCL5, KIF23, PRELP, RREB1, STON1, GSTA1, PRDX2, DHCR24, TMT1A, GATA6, COL15A1, SCGB1D2, DLST, KRT5, HILPDA, EPHX1, AQP9, TAL1, OGA, SELENBP1, FMO2, ZFAND3, OGDH,
RGCC, HDAC6, AOC3, ECHDC3, DNMBP, GJA1, ALOX5, EIF1AY, CLDN1, NOTCH3, ELN, ADGRF5, AREG, HPCAL1, OS9, RNF5, TRAPPC3, TSC22D1, MXRA5, AKR1C2, FUS, TMEM135, KIF1B, BPHL, CFDP1,
IFITM2, KLK12, SERPINB9, COL9A2, RBM47, TIE1, TP53I3, MXI1, NPC2, SIK1, DLK1, STXBP2, LPP, TCN1, OXA1L, REC8, PACSIN2, TENT4A, ENSA, SHTN1, FKBP5, SRD5A1, KLK11, TIMP3, CES1,
KDM5D, FOLR1, CD99, HACD3, SERPINB1, CPE, PRMT5, SMCO4, MX2, PODXL, SCGB1A1, EML2, TTC39A, ALDOC, CTH, SELENOP, TUBB2A, CYP4B1, DCPH1, BLVRB, HSPG2, QPRT, MACF1, CDA, SNX7,
EPHB2, FXYD1, TAGLN, LPL, AGO3, GABRE, PI3, SSR3, SCD, PLS3, KRT14, TSPAN3, ISOC2, DNAJC7, CALCOCO2, APBB2, SDF2L1, TREM1, GMPR, NAV2, MYB, FGG, ISG15, PDAP1, UCP2,
STXBP1, ZYX, ILF3, HMGN5, EEF1A2, PFN2, U2AF1, FGFR3, GPX3, DMPK, BSG, GLUL, EPPK1, ETFB, TXNL4B, COL18A1, FOSL2, COXFA4L2, STAM, TNNC1, SCNN1A, ZEB1, NQO2, DNAJC12, ADA2,
HLA-DQA1, PER1, POSTN, PAK1, HSPA4L, PHLDA2, LAMB3, MYH10, TTN, IFI44L, CLASRP, PVALB, BEX1, IL1RN, TFF1, POLR2I, ZDHHC11, GRB14, SLC27A2, AKR1C3, TUBB6, UBE2G2, CKB, KRT19, SULT1A1,
HMOX1, CCL20, THBD, IFI27, RBBP4, ATF3, NBPF10, VWF, AKR1B10, ATP6V1D, CXCL8, ARL4A, AKR1C1, CHMP4A, JAG2, ADD3, MMP10, GSTT1, SQSTM1, MYCL, PNMA8A, PTP4A3, TAF15, BCL6, PFKM,
SFTPB, LPCAT1, TCEAL9, SLC7A7, PIN1, APOBEC3A, GPC3, INSR, CSRP2, DHCR7, ABCF3, LTA4H, G6PD, IFI6, NEBL, TUBB2B, BST2, PLK1, IFIT1, USP18, MYO1B, CXCL1, PPOX, IFITM1, PGGHG,
IFI44, CASP2, KRT18, ELOVL5, ACTA1, MX1, ASPN, TPSB2, LAMP3, TNIP1, SCGB2A1, IRF7, PRPS1, TPSAB1, MCOLN1, SORD, HNRNPA0, PNPLA6, TNNT1
